Organism: Homo sapiens
Source: Enrichr library L1000 Kinase and GPCR Perturbations
Set type: genes differentially expressed after knockdown, knockout, mutation or overexpression of the named gene
Resource: https://clue.io/

Up-regulated or higher (300):
ABCA4, ABCC1, ABCD2, ACAP2, ACTR8, ADAT1, ADCY10, ADCY9, ADCYAP1R1, ADGRB1, AGAP2, APEH, ARID5A, ASIC2, ASMTL-AS1, AZIN1, BAG6, BCAP29, BCL6, BMPR2, BPY2, BRSK2, BTN2A1, CABP5, CADPS,
CAMKK2, CARD9, CASS4, CCAR2, CCDC106, CCDC40, CCDC57, CCT8L2, CCZ1, CD86, CDC14A, CDX4, CEP350, CERS4, CFAP46, CIITA, CKAP4, CLSTN3, COL10A1, COLQ, CORT, CPA4, CSNK1D, CSNK1G1, CSPP1,
CUEDC1, DDR1-DT, DDX51, DENND1A, DGKG, DLEC1, DLK2, DLX4, DMXL2, DNAH6, DNAH9, DNAI1, DNAI4, DNASE2, DSTYK, DYRK1B, E2F2, EFHC1, EFHC2, EIF4B, EIF4G1, ELK4, ENTPD7, ERMAP, ETS1,
ETV6, EWSR1, EXD3, EXOC5, FAM106A, FAM114A1, FAM204A, FAM90A1, FBXW4P1, FIS1, FOXB1, FOXP3, FSCN2, FUBP1, FXR1, FYCO1, GALNT3, GC, GCNT4, GDF11, GNPTAB, GP1BB, GP6, GPR15, GPR162,
GPR4, GPR45, GSTCD, GTF2B, GYG1, H2AC15, H2BC11, H2BC6, H3C6, HAB1, HDAC6, HEXA, HFE, HHLA2, HK2, HLA-B, HLA-DRB4, HLA-G, HPS6, HROB, HYAL4, ICA1, ICAM1, IDUA, IFT20,
IFT22, IFT27, IGHG1, IL22, IL3RA, IL6R, ISG20L2, IVD, JHY, KBTBD4, KCNA10, KCNE1, KCNF1, KCNQ4, KIF3B, KRT19P2, KRT35, KRT38, LILRB2, LIM2, LIMK2, LOC257152, LOC79999, LPCAT3, LRP2BP,
LRRC3, LRRC42, LY6G5C, LYPLA2P1, MAD2L1BP, MAPK11, MAPK8IP1, MBL1P, MBOAT7, MCM3AP, MDM2, MEF2D, MEPE, METTL5, MINDY2, MKRN7P, MMADHC, MMP11, MMP27, MOCS3, MOGAT2, MPL, MRPS11, MSH3, MSX2,
MTCL2, MTM1, MTNR1A, MTUS2, MUC4, MYCNOS, MYL9, MZF1, NAB2, NARS1, NAT8B, NCF4, NECTIN2, NEU2, NINJ1, NOL7, NPBWR2, NPRL2, NR4A1, NTN1, NTN3, OBSL1, ONECUT1, OPN1SW, OPRL1,
OSGIN2, P4HA1, PDCD6, PHEX, PICK1, PIH1D1, PKD2L2, PKLR, PLXNA2, PNO1, POFUT2, POLDIP3, PPP2R5A, PPP5C, PRR15L, PSMA5, PTMS, PTPN21, PTPRJ, PURA, PXN, QKI, RABEPK, RAPGEF1, RBL2,
RBM12B, RECQL5, RFX2, RP2, RRAGB, RRP12, SCAND2P, SDC2, SEPTIN9, SERGEF, SFI1, SH2B1, SHBG, SHH, SIGLEC8, SLC12A4, SLC20A2, SLC25A10, SLC2A11, SLC2A3, SLC6A11, SMIM7, SMYD3, SNAPC4, SPRED2,
SRP14, SSTR2, SSX1, STX4, SULT1E1, SYT17, TAF12, TAOK2, TAPBPL, TAS2R14, TBC1D30, TCEAL1, TFIP11, THRA, TMCC2, TMEM135, TMEM8B, TNFRSF10D, TRIO, TRPM3, TSNAXIP1, TSPO2, TTLL5, TTLL7, TUT1,
TXNIP, UCP1, VAV2, VPS53, VSX1, XPNPEP3, YEATS2, YEATS4, ZBTB40, ZCCHC14, ZER1, ZFHX2, ZFP36L1, ZNF112, ZNF136, ZNF14, ZNF205, ZNF205-AS1, ZNF35, ZNF518A, ZNF770, ZNF79, ZSCAN2, ZSCAN32, ZYX

Down-regulated or lower (300):
AAR2, ABCB8, ABI2, ABTB2, ACADL, ACP5, ACRV1, ADAM15, ADAM20, AGBL5, AKAP13, AKAP17A, ALX1, ANGPTL7, ANXA11, ANXA13, AP2S1, ARAP1, ARHGAP10, ARHGEF1, ARHGEF11, ARPC1A, ARPC3, ARSL, ASL,
ATG4B, ATP5MC2, ATP9B, AURKC, AXIN1, B3GAT3, B3GNT4, BBS1, BMP6, BNIP1, BORA, BRCC3, C1orf159, CACYBP, CAD, CALCA, CBLB, CBX5, CCDC85B, CCN2, CCN6, CD226, CD320, CD96, CDK1,
CDK5, CDO1, CDYL, CELF1, CEP170B, CHAF1A, CLASP1, CLEC2D, CNOT1, CNTNAP3B, COL18A1, COQ3, CORO7, COTL1, COX10, COX8A, CRY2, CSK, CSNK2B, CSTPP1, CTDNEP1, CTSL, CUL2, CYP2R1, DDX56,
DEF6, DNA2, DNPEP, DONSON, DPAGT1, DPYSL2, DPYSL4, DSN1, DUT, DVL1, EI24, EIF1AY, ELOVL1, EMC8, ENDOU, ENTPD2, ENTPD6, EXOSC2, F2R, FAAP100, FAM66D, FASTK, FCHSD2, FGF17, FKBP2,
FOXRED2, FTH1P5, G6PD, GCDH, GEMIN2, GFRA3, GHITM, GINS3, GMEB1, GMPPA, GPATCH3, GSK3A, GSTM1, GTF2H1, GUSB, GZMM, HCFC1, HERC2P3, HIF3A, HIP1R, HMOX2, HNF1B, HNRNPL, HNRNPM, HNRNPUL2,
HPRT1, HTR1F, IKBKG, IL17RC, ITSN2, JPT2, KARS1, KAT8, KCMF1, KDM1A, KLHL7, KRT8P12, MAPK8, MATK, MBNL2, MCM10, MDC1, MEOX2, MET, METTL1, MICU1, MKKS, MLL4, MLST8, MRPL16,
MSL2, MTERF4, MTHFR, MVK, MYO1C, MYOG, NAA16, NAGPA, NAP1L4, NCAPH, NCOR1, NOC4L, NPHS1, NPHS2, NPM3, NRF1, NRIP1, NRP1, NRP2, NUBP2, NUCKS1, ODF1, OR10C1, ORC5, OSBPL10,
P2RX5, P3H1, PACS2, PACSIN2, PAIP2B, PAK4, PAX9, PDZRN3, PEX10, PEX13, PFDN1, PHLDA1, PIGQ, PIN1P1, PKD2L1, PLCG2, PNMA2, PNPLA2, PNPLA6, POLA2, POLR3K, POU6F1, PPP1R26, PPP1R7, PPP2CB,
PPP3CB, PRKD2, PRKY, PRORP, PRRC2B, PSMD11, PSMG2, PTGDR, R3HCC1, RAD51AP1, RAN, RBM19, RCC1L, RER1, RFPL2, RINT1, RNPEPL1, RPLP2, RPN1, RPRD2, RPS16, RPS2, RPS21, RRP7A, RTN1,
S100A6, SAP130, SC5D, SDHA, SEC22A, SEMA4F, SESN1, SH3GL1, SHPK, SIPA1, SLC13A2, SLC27A5, SLC2A4RG, SLC35F6, SLC49A3, SLC52A2, SLITRK5, SMAP1, SMG6, SMYD5, SNRPA1, SNTB2, SOS1, SP100, SPTBN2,
SRC, SRRM1, SRSF1, SSR2, STAG1, STK24, STK25, STUB1, SUN2, SYDE1, SYMPK, TBL2, TECR, TKT, TMEM186, TMEM74B, TMPRSS11D, TMSB10, TNKS, TNS2, TPD52L1, TRAF2, TTC27, TTTY14, TUBA4A,
TUBB3, TYMS, U2AF2, UBA6, UBR4, ULK2, USP47, UTY, VAX2, VEGFD, VIPAS39, VPS4A, VRK2, WDR3, WRN, WWTR1, XKR8, XPO4, YES1, ZNF212, ZNF337, ZNF410, ZNF528, ZNF586, ZWINT

Gene set: BDKRB2 knockdown 96h A549
